Organism: Homo sapiens
Source: Harmonizome dataset Carcinogenome Chemical Perturbation Carcinogenicity Signatures
Set type: small molecule perturbation
Association: gene-small molecule perturbation associations by differential expression of gene following small molecule perturbation
Measurement: gene expression by L1000 assay

Increased expression (18):
CYCS, CBR3, P4HTM, PLSCR1, AMDHD2, HLA-DRA, JADE2, ABCC5, E2F2, TCFL5, CIAO3, RPP38, MAST2, MAMLD1, C2CD2, LCN2, SQOR, DNMT3A

Decreased expression (11):
CDC20 CNDP2 CASP7 TWF2 ANKRD10 OXA1L CCNB2 TSPAN4 TARBP1 MRPS2 ISOC1

Gene list: CRCGN013_HEPG2_24H:B10
tamoxifen 2.57 um perturbation at 24 h in HEPG2 (Carcinogenome)
